# Mitoxantrone (dihydrochloride)_SNU-1

Organism: Homo sapiens
Source: Harmonizome dataset Tahoe Therapeutics Tahoe 100M Perturbation Atlas
Set type: drug perturbation
Association: gene-drug perturbation associations by differential expression of gene following drug perturbation
Measurement: gene expression by RNA-seq

Mitoxantrone (dihydrochloride) perturbation in SNU-1 cell line (Tahoe Therapeutics)

Increased expression (100):
- PDE4D (phosphodiesterase 4D)
- AHNAK (AHNAK nucleoprotein)
- PDE4B (phosphodiesterase 4B)
- EGFR (epidermal growth factor receptor)
- VCL (vinculin)
- HDAC9 (histone deacetylase 9)
- PDGFC (platelet derived growth factor C)
- SOX6 (SRY-box transcription factor 6)
- ZEB1 (zinc finger E-box binding homeobox 1)
- ZNF608 (zinc finger protein 608)
- NFAT5 (nuclear factor of activated T cells 5)
- MYO5C (myosin VC)
- GLI3 (GLI family zinc finger 3)
- TJP1 (tight junction protein 1)
- DSCAM (DS cell adhesion molecule)
- CPED1 (cadherin like and PC-esterase domain containing 1)
- EFNA5 (ephrin A5)
- LPP (LIM domain containing preferred translocation partner in lipoma)
- SAMD4A (sterile alpha motif domain containing 4A)
- EML4 (EMAP like 4)
- FOXP1 (forkhead box P1)
- NBEA (neurobeachin)
- SPATS2L (spermatogenesis associated serine rich 2 like)
- MACROD2 (mono-ADP ribosylhydrolase 2)
- SMYD3 (SET and MYND domain containing 3)
- PRELID2 (PRELI domain containing 2)
- EEF1A1 (eukaryotic translation elongation factor 1 alpha 1)
- NFE2L2 (NFE2 like bZIP transcription factor 2)
- ECT2 (epithelial cell transforming 2)
- TEAD1 (TEA domain transcription factor 1)
- TSC22D1 (TSC22 domain family member 1)
- SPTAN1 (spectrin alpha, non-erythrocytic 1)
- NPAS2 (neuronal PAS domain protein 2)
- UBC (ubiquitin C)
- TRIO (trio Rho guanine nucleotide exchange factor)
- HSPA5 (heat shock protein family A (Hsp70) member 5)
- ZFAND3 (zinc finger AN1-type containing 3)
- SCD (stearoyl-CoA desaturase)
- CRIM1 (cysteine rich transmembrane BMP regulator 1)
- EXT1 (exostosin glycosyltransferase 1)
- FAT1 (FAT atypical cadherin 1)
- DYNC1H1 (dynein cytoplasmic 1 heavy chain 1)
- INPP4B (inositol polyphosphate-4-phosphatase type II B)
- IGF1R (insulin like growth factor 1 receptor)
- FNIP1 (folliculin interacting protein 1)
- TMEM65 (transmembrane protein 65)
- GLI2 (GLI family zinc finger 2)
- TGFBR3 (transforming growth factor beta receptor 3)
- INTS6 (integrator complex subunit 6)
- MICAL2 (microtubule associated monooxygenase, calponin and LIM domain containing 2)
- SPTBN1 (spectrin beta, non-erythrocytic 1)
- DST (dystonin)
- IMMP2L (inner mitochondrial membrane peptidase subunit 2)
- FER1L6 (fer-1 like family member 6)
- ZNF638 (zinc finger protein 638)
- MACF1 (microtubule actin crosslinking factor 1)
- BMP2K (BMP2 inducible kinase)
- PARD3 (par-3 family cell polarity regulator)
- ZSWIM6 (zinc finger SWIM-type containing 6)
- ITGB1 (integrin subunit beta 1)
- SSBP2 (single stranded DNA binding protein 2)
- PTPRG (protein tyrosine phosphatase receptor type G)
- IFI16 (interferon gamma inducible protein 16)
- ADAM10 (ADAM metallopeptidase domain 10)
- ALDH1A2 (aldehyde dehydrogenase 1 family member A2)
- MLIP (muscular LMNA interacting protein)
- CTBP2 (C-terminal binding protein 2)
- APP (amyloid beta precursor protein)
- ZMYND8 (zinc finger MYND-type containing 8)
- EIF4B (eukaryotic translation initiation factor 4B)
- HNRNPA2B1 (heterogeneous nuclear ribonucleoprotein A2/B1)
- ZNF438 (zinc finger protein 438)
- PDE7B (phosphodiesterase 7B)
- EZR (ezrin)
- PARD3B (par-3 family cell polarity regulator beta)
- PIWIL1 (piwi like RNA-mediated gene silencing 1)
- ANKRD36 (ankyrin repeat domain 36)
- TAS2R14 (taste 2 receptor member 14)
- TRERF1 (transcriptional regulating factor 1)
- CORO1C (coronin 1C)
- BACH2 (BACH transcriptional regulator 2)
- TTC28 (tetratricopeptide repeat domain 28)
- PRG2 (proteoglycan 2, pro eosinophil major basic protein)
- PTPN14 (protein tyrosine phosphatase non-receptor type 14)
- PPP1R15A (protein phosphatase 1 regulatory subunit 15A)
- TACC2 (transforming acidic coiled-coil containing protein 2)
- WDFY3 (WD repeat and FYVE domain containing 3)
- AGAP1 (ArfGAP with GTPase domain, ankyrin repeat and PH domain 1)
- PYGB (glycogen phosphorylase B)
- SFPQ (splicing factor proline and glutamine rich)
- ASAP1 (ArfGAP with SH3 domain, ankyrin repeat and PH domain 1)
- FAF1 (Fas associated factor 1)
- GALNT5 (polypeptide N-acetylgalactosaminyltransferase 5)
- HUWE1 (HECT, UBA and WWE domain containing E3 ubiquitin protein ligase 1)
- PRKCE (protein kinase C epsilon)
- TCF7L2 (transcription factor 7 like 2)
- SGMS2 (sphingomyelin synthase 2)
- CRPPA (CDP-L-ribitol pyrophosphorylase A)
- SMAD6 (SMAD family member 6)
- AEBP2 (AE binding protein 2)

Decreased expression (100):
PTMA, GAPDH, RPS6, TPT1, RPS8, RPL35A, ACTG1, RPS19, RPL34, RPL26, RPL9, RPLP0, RPL19, RPL31, RPL12, RPS13, RPS23, RPLP1, PFN1, POTEF, HSPB1, RPL11, S100A4, RPLP2, RPL37A,
RPL7A, RPS3, PABPC1, RPS2, RPS25, ERO1A, NUCKS1, ARL4C, EIF1, S100A6, RPS14, RPL32, B2M, RPL36, CCND1, FTL, RPS12, S100A9, RACK1, RPL8, ENO2, MYL12B, RPS17, TPI1, RPS21,
GOLGA4, LDHA, RPL30, RPL27A, RPL23, RPS16, RPL37, RBPJ, RPS24, RPL36A, RPS27, BNIP3, RPL28, SMC3, PRDX2, RPS29, HSPD1, RPL7, RPL5, RPS5, RPL17-C18orf32, CITED2, RPS11, GNAS, RPL10A,
RPS15, RPL13A, S100A10, TPM4, SERPINB1, KPNB1, HMGA1, FAM162A, PKM, WSB1, RPS10, TUBB4B, RPL35, TOMM20, EMP3, MKI67, UQCRB, PPDPF, TMSB4X, EIF5B, DSTN, HLA-B, MT2A, ATF4, CCNI
